# CHEMBL200403

Organism: Homo sapiens
Source: Harmonizome dataset DeepCoverMOA Drug Mechanisms of Action
Set type: drug perturbation
Association: gene-small molecule associations by differential expression of gene following small molecule perturbation
Measurement: protein expression by mass spectrometry

High expression (100):
- AZGP1 (alpha-2-glycoprotein 1, zinc-binding)
- KIF20A (kinesin family member 20A)
- TP53 (tumor protein p53)
- SERPINE1 (serpin family E member 1)
- JUN (Jun proto-oncogene, AP-1 transcription factor subunit)
- SMTN (smoothelin)
- ITM2B (integral membrane protein 2B)
- F5 (coagulation factor V)
- IGFBP6 (insulin like growth factor binding protein 6)
- PLXND1 (plexin D1)
- C1QTNF3 (C1q and TNF related 3)
- IGFBP2 (insulin like growth factor binding protein 2)
- TNFRSF12A (TNF receptor superfamily member 12A)
- UBE2S (ubiquitin conjugating enzyme E2 S)
- ATF3 (activating transcription factor 3)
- MAGEA12 (MAGE family member A12)
- CPA4 (carboxypeptidase A4)
- IGFBP3 (insulin like growth factor binding protein 3)
- COL14A1 (collagen type XIV alpha 1 chain)
- ZNF775 (zinc finger protein 775)
- MEGF6 (multiple EGF like domains 6)
- CDCA8 (cell division cycle associated 8)
- NR4A1 (nuclear receptor subfamily 4 group A member 1)
- INCENP (inner centromere protein)
- TIMP1 (TIMP metallopeptidase inhibitor 1)
- F2 (coagulation factor II, thrombin)
- VTN (vitronectin)
- CCDC158 (coiled-coil domain containing 158)
- MDM2 (MDM2 proto-oncogene)
- TIMP2 (TIMP metallopeptidase inhibitor 2)
- AURKA (aurora kinase A)
- ASPM (assembly factor for spindle microtubules)
- TIMP3 (TIMP metallopeptidase inhibitor 3)
- CST3 (cystatin C)
- RNF149 (ring finger protein 149)
- BIRC5 (baculoviral IAP repeat containing 5)
- CDT1 (chromatin licensing and DNA replication factor 1)
- CDKN1A (cyclin dependent kinase inhibitor 1A)
- INHBA (inhibin subunit beta A)
- RNASE4 (ribonuclease A family member 4)
- LAPTM4A (lysosomal protein transmembrane 4 alpha)
- FOSL1 (FOS like 1, AP-1 transcription factor subunit)
- FN1 (fibronectin 1)
- IGFBP5 (insulin like growth factor binding protein 5)
- NDFIP1 (Nedd4 family interacting protein 1)
- TDG (thymine DNA glycosylase)
- QSOX1 (quiescin sulfhydryl oxidase 1)
- ARHGAP19 (Rho GTPase activating protein 19)
- F13A1 (coagulation factor XIII A chain)
- CCDC73 (coiled-coil domain containing 73)
- LCP1 (lymphocyte cytosolic protein 1)
- KIF23 (kinesin family member 23)
- SGO2 (shugoshin 2)
- NR4A2 (nuclear receptor subfamily 4 group A member 2)
- CST6 (cystatin E/M)
- GEM (GTP binding protein overexpressed in skeletal muscle)
- COL1A1 (collagen type I alpha 1 chain)
- HSPA8 (heat shock protein family A (Hsp70) member 8)
- PHLDA3 (pleckstrin homology like domain family A member 3)
- ANLN (anillin, actin binding protein)
- MORF4L2 (mortality factor 4 like 2)
- HBA1 (hemoglobin subunit alpha 1)
- BHLHE40 (basic helix-loop-helix family member e40)
- AKT1S1 (AKT1 substrate 1)
- F3 (coagulation factor III, tissue factor)
- FDXACB1 (ferredoxin-fold anticodon binding domain containing 1)
- RACGAP1 (Rac GTPase activating protein 1)
- THBS2 (thrombospondin 2)
- TNFRSF10B (TNF receptor superfamily member 10b)
- PIP (prolactin induced protein)
- APOE (apolipoprotein E)
- FTH1 (ferritin heavy chain 1)
- LRRFIP1 (LRR binding FLII interacting protein 1)
- PLK1 (polo like kinase 1)
- TROAP (trophinin associated protein)
- TPM4 (tropomyosin 4)
- KIF11 (kinesin family member 11)
- PLD6 (phospholipase D family member 6)
- PRG4 (proteoglycan 4)
- PLEK (pleckstrin)
- SERPINI1 (serpin family I member 1)
- CCN2 (cellular communication network factor 2)
- SHCBP1 (SHC binding and spindle associated 1)
- SERPINB8 (serpin family B member 8)
- CLU (clusterin)
- TACC3 (transforming acidic coiled-coil containing protein 3)
- DHRS2 (dehydrogenase/reductase 2)
- TAGLN (transgelin)
- PPP1R2 (protein phosphatase 1 regulatory inhibitor subunit 2)
- KIFC1 (kinesin family member C1)
- LAMC2 (laminin subunit gamma 2)
- CCDC66 (coiled-coil domain containing 66)
- XIRP2 (xin actin binding repeat containing 2)
- IFFO2 (intermediate filament family orphan 2)
- FGB (fibrinogen beta chain)
- AURKB (aurora kinase B)
- ANKRD36 (ankyrin repeat domain 36)
- ZNF304 (zinc finger protein 304)
- PRC1 (protein regulator of cytokinesis 1)
- HJURP (Holliday junction recognition protein)

Low expression (100):
IQCJ-SCHIP1, CDK14, RGPD8, SEMA6B, ATF6B, ANKRD24, CXXC5, ZNF22, CCDC71, NOL12, CCDC170, CCDC102A, ONECUT2, RRP36, RHOBTB3, SPIN4, TACC1, ZDHHC5, CEP78, PDLIM2, SUCO, CDC25B, PPL, DDX52, KANK2,
TNS2, FBXO5, CDCA4, SGCE, KLF2, MIIP, E2F8, FNIP1, MTUS1, EXO1, ARL6IP6, PALM2AKAP2, RNF8, EHBP1, ODC1, PDCD11, SOX12, SNX8, PUM2, KLHL23, NHS, LCORL, BMS1, NEK2, MEX3C,
SDC1, CCDC138, ZNF799, CRIPT, TRIM9, CCNA1, ANKMY2, CACNB3, SERPINC1, CCNA2, ZNF623, CEBPB, MAZ, ZNF518A, OTX1, ZNF7, ERBB3, IL17RB, HYLS1, LZTS2, CBFA2T2, UTP14C, LIX1L, SEMA4D, CCNF,
ZNF770, ZCCHC24, ZNF768, SLC25A39, GBF1, ZNF616, PTPRD, PEG10, MID1IP1, ESCO2, TMCC3, SENP1, SRFBP1, CKAP2L, BHLHA15, ATXN2, RITA1, FAM161A, ZNF496, SPICE1, ENOX2, ESRP1, ISG20L2, ATF7, PRELID3B

Link: https://pubchem.ncbi.nlm.nih.gov/compound/135461089
